# Tomivosertib_SNU-1

Organism: Homo sapiens
Source: Harmonizome dataset Tahoe Therapeutics Tahoe 100M Perturbation Atlas
Set type: drug perturbation
Association: gene-drug perturbation associations by differential expression of gene following drug perturbation
Measurement: gene expression by RNA-seq

Tomivosertib perturbation in SNU-1 cell line (Tahoe Therapeutics)

Increased expression (100):
- HSP90AA1 (heat shock protein 90 alpha family class A member 1)
- CITED2 (Cbp/p300 interacting transactivator with ED-rich tail 2)
- PDE4B (phosphodiesterase 4B)
- RPS6 (ribosomal protein S6)
- RPS8 (ribosomal protein S8)
- MKI67 (marker of proliferation Ki-67)
- POTEF (POTE ankyrin domain family member F)
- CENPF (centromere protein F)
- LOC102724023 (glutamine amidotransferase class 1 domain containing 3B)
- TOP2A (DNA topoisomerase II alpha)
- SMC4 (structural maintenance of chromosomes 4)
- SYNE2 (spectrin repeat containing nuclear envelope protein 2)
- BMP10 (bone morphogenetic protein 10)
- DIAPH3 (diaphanous related formin 3)
- RFC3 (replication factor C subunit 3)
- HSPB1 (heat shock protein family B (small) member 1)
- GLI3 (GLI family zinc finger 3)
- RPS2 (ribosomal protein S2)
- CALM1 (calmodulin 1)
- HSP90AB1 (heat shock protein 90 alpha family class B member 1)
- FER1L6 (fer-1 like family member 6)
- RACK1 (receptor for activated C kinase 1)
- APLP2 (amyloid beta precursor like protein 2)
- HDAC9 (histone deacetylase 9)
- PDE4D (phosphodiesterase 4D)
- TSC22D1 (TSC22 domain family member 1)
- MACROD2 (mono-ADP ribosylhydrolase 2)
- RRM2 (ribonucleotide reductase regulatory subunit M2)
- CENPE (centromere protein E)
- SOX9 (SRY-box transcription factor 9)
- MYO5C (myosin VC)
- ASPM (assembly factor for spindle microtubules)
- B3GALT1 (beta-1,3-galactosyltransferase 1)
- RPS12 (ribosomal protein S12)
- RPL31 (ribosomal protein L31)
- FOXP1 (forkhead box P1)
- NAV2 (neuron navigator 2)
- TUBA1B (tubulin alpha 1b)
- LDHB (lactate dehydrogenase B)
- TUBB4B (tubulin beta 4B class IVb)
- TPI1 (triosephosphate isomerase 1)
- RPS17 (ribosomal protein S17)
- ITGA10 (integrin subunit alpha 10)
- AEBP2 (AE binding protein 2)
- TPX2 (TPX2 microtubule nucleation factor)
- KIF5C (kinesin family member 5C)
- INTS6 (integrator complex subunit 6)
- PDE7B (phosphodiesterase 7B)
- ASH1L (ASH1 like histone lysine methyltransferase)
- HJURP (Holliday junction recognition protein)
- PCNX4 (pecanex 4)
- ARHGAP25 (Rho GTPase activating protein 25)
- PSMA7 (proteasome 20S subunit alpha 7)
- ALDH1A2 (aldehyde dehydrogenase 1 family member A2)
- SEPTIN9 (septin 9)
- IFI16 (interferon gamma inducible protein 16)
- CRPPA (CDP-L-ribitol pyrophosphorylase A)
- NCAPG2 (non-SMC condensin II complex subunit G2)
- MLIP (muscular LMNA interacting protein)
- DUSP6 (dual specificity phosphatase 6)
- STMN1 (stathmin 1)
- CUX1 (cut like homeobox 1)
- BPTF (bromodomain PHD finger transcription factor)
- BRD2 (bromodomain containing 2)
- ASTN2 (astrotactin 2)
- ATAD2 (ATPase family AAA domain containing 2)
- YWHAB (tyrosine 3-monooxygenase/tryptophan 5-monooxygenase activation protein beta)
- ZSWIM6 (zinc finger SWIM-type containing 6)
- KNL1 (kinetochore scaffold 1)
- PMEPA1 (prostate transmembrane protein, androgen induced 1)
- CENPP (centromere protein P)
- XRCC5 (X-ray repair cross complementing 5)
- SPRY1 (sprouty RTK signaling antagonist 1)
- MYADM (myeloid associated differentiation marker)
- RPS27 (ribosomal protein S27)
- PPDPF (pancreatic progenitor cell differentiation and proliferation factor)
- GTSE1 (G2 and S-phase expressed 1)
- CKAP2 (cytoskeleton associated protein 2)
- CEP112 (centrosomal protein 112)
- RPL37A (ribosomal protein L37a)
- CALM2 (calmodulin 2)
- ID3 (inhibitor of DNA binding 3)
- IGF2 (insulin like growth factor 2)
- SPATS2L (spermatogenesis associated serine rich 2 like)
- NUSAP1 (nucleolar and spindle associated protein 1)
- PRKDC (protein kinase, DNA-activated, catalytic subunit)
- EBNA1BP2 (EBNA1 binding protein 2)
- PRH1 (proline rich protein HaeIII subfamily 1)
- FOXM1 (forkhead box M1)
- EPC2 (enhancer of polycomb 2)
- SMC1A (structural maintenance of chromosomes 1A)
- CREB5 (cAMP responsive element binding protein 5)
- NCAPG (non-SMC condensin I complex subunit G)
- DNAJC8 (DnaJ heat shock protein family (Hsp40) member C8)
- PPP1R15A (protein phosphatase 1 regulatory subunit 15A)
- DCAF7 (DDB1 and CUL4 associated factor 7)
- CEP128 (centrosomal protein 128)
- RABGAP1L (RAB GTPase activating protein 1 like)
- HDGF (heparin binding growth factor)
- DHRSX (dehydrogenase/reductase X-linked)

Decreased expression (100):
HSPA5, SCD, ERO1A, GAPDH, FLNB, AHNAK, RBM39, GOLGA4, TMSB4X, ADAM10, ITGB1, RTN4, HSP90B1, TXNRD1, KDM3A, ZNF292, ZFAND3, MINDY2, EIF4A2, S100A6, ANK2, GARS1, PGK1, PABPC1, LOC112694756,
NBAS, INPP4B, NAMPT, RBPJ, CACNB4, ACTG1, ENOX1, CRIM1, IMMP2L, PNISR, HSPA9, COG5, NFIA, HDLBP, TBL1XR1, CAMTA1, PYGB, UBR5, PPP2R2A, NF1, LDHA, ZCCHC7, WSB1, BRWD1, QKI,
SMYD3, EXT1, SREBF2, NCOR1, MAP3K2, DSCAM, ZBTB20, EML4, TMEM41B, SSBP2, USP3, ZMYM2, DLG1, PUM2, MATR3, FBXO11, MSI2, MON2, IARS1, BIRC6, PTBP2, VPS13A, RHBDD1, NUP58, TPT1,
ADAM9, YEATS2, AGAP1, SBF2, GLI2, FNDC3B, TNFRSF10B, CDC73, EVI5, CD55, LPP, TTC3, ZEB1, GSK3B, TMEM65, MAP4, SYNCRIP, MKLN1, SPRED2, PICALM, NBEA, TFG, ROCK1, SLC38A2, RNF145
